Genes Changed In Cerebellar Nuclei Of ATXN3-dupKI HOM Mice GSE117605
Mus musculus, Enrichr library HDSigDB Mouse 2021

Study: GSE117605
Set type: gene signatures collected for Huntington's disease research
Resource: https://www.hdinhd.org/

Genes (9):
Agt Sox8 Klk6 Sgk1 Acy3 Polr2a Ptprb Ifi27l2b Il33
